# Osimertinib (mesylate)_H4

Organism: Homo sapiens
Source: Harmonizome dataset Tahoe Therapeutics Tahoe 100M Perturbation Atlas
Set type: drug perturbation
Association: gene-drug perturbation associations by differential expression of gene following drug perturbation
Measurement: gene expression by RNA-seq

Osimertinib (mesylate) perturbation in H4 cell line (Tahoe Therapeutics)

Increased expression (100):
- AKAP12 (A-kinase anchoring protein 12)
- HSP90AB1 (heat shock protein 90 alpha family class B member 1)
- COL6A3 (collagen type VI alpha 3 chain)
- CANX (calnexin)
- STC1 (stanniocalcin 1)
- FTH1 (ferritin heavy chain 1)
- MT2A (metallothionein 2A)
- HSP90B1 (heat shock protein 90 beta family member 1)
- MYH9 (myosin heavy chain 9)
- NDRG1 (N-myc downstream regulated 1)
- DGKD (diacylglycerol kinase delta)
- ENO1 (enolase 1)
- ERRFI1 (ERBB receptor feedback inhibitor 1)
- PGK1 (phosphoglycerate kinase 1)
- TXNIP (thioredoxin interacting protein)
- MSN (moesin)
- EEF2 (eukaryotic translation elongation factor 2)
- LOXL2 (lysyl oxidase like 2)
- SMAD3 (SMAD family member 3)
- LDHA (lactate dehydrogenase A)
- ATP13A3 (ATPase 13A3)
- CALR (calreticulin)
- SERPINE1 (serpin family E member 1)
- PRRC2C (proline rich coiled-coil 2C)
- MACF1 (microtubule actin crosslinking factor 1)
- PPFIBP1 (PPFIB scaffold protein 1)
- TPM3 (tropomyosin 3)
- P4HA1 (prolyl 4-hydroxylase subunit alpha 1)
- VIM (vimentin)
- ETS1 (ETS proto-oncogene 1, transcription factor)
- AHNAK (AHNAK nucleoprotein)
- SRRM2 (serine/arginine repetitive matrix 2)
- MAP4K4 (mitogen-activated protein kinase kinase kinase kinase 4)
- APP (amyloid beta precursor protein)
- CD44 (CD44 molecule (IN blood group))
- CXCL8 (C-X-C motif chemokine ligand 8)
- SBF2 (SET binding factor 2)
- NPM1 (nucleophosmin 1)
- TLN1 (talin 1)
- NFE2L1 (NFE2 like bZIP transcription factor 1)
- EGFR (epidermal growth factor receptor)
- ZNF841 (zinc finger protein 841)
- MKI67 (marker of proliferation Ki-67)
- MYOF (myoferlin)
- TNIP1 (TNFAIP3 interacting protein 1)
- CDK19 (cyclin dependent kinase 19)
- EIF4B (eukaryotic translation initiation factor 4B)
- IGF2BP3 (insulin like growth factor 2 mRNA binding protein 3)
- NAMPT (nicotinamide phosphoribosyltransferase)
- PLOD2 (procollagen-lysine,2-oxoglutarate 5-dioxygenase 2)
- GOLGA4 (golgin A4)
- SAMD4A (sterile alpha motif domain containing 4A)
- RASA2 (RAS p21 protein activator 2)
- CALD1 (caldesmon 1)
- FNDC3B (fibronectin type III domain containing 3B)
- UBA6 (ubiquitin like modifier activating enzyme 6)
- SPRED1 (sprouty related EVH1 domain containing 1)
- WDR26 (WD repeat domain 26)
- ELL2 (elongation factor for RNA polymerase II 2)
- NR3C1 (nuclear receptor subfamily 3 group C member 1)
- PDIA3 (protein disulfide isomerase family A member 3)
- YWHAZ (tyrosine 3-monooxygenase/tryptophan 5-monooxygenase activation protein zeta)
- WWTR1 (WW domain containing transcription regulator 1)
- CTNND1 (catenin delta 1)
- TOP2A (DNA topoisomerase II alpha)
- CENPF (centromere protein F)
- HSPA8 (heat shock protein family A (Hsp70) member 8)
- LRRFIP1 (LRR binding FLII interacting protein 1)
- MGAT5 (alpha-1,6-mannosylglycoprotein 6-beta-N-acetylglucosaminyltransferase)
- DOCK5 (dedicator of cytokinesis 5)
- COL5A1 (collagen type V alpha 1 chain)
- KLF7 (KLF transcription factor 7)
- LRRC49 (leucine rich repeat containing 49)
- ABL1 (ABL proto-oncogene 1, non-receptor tyrosine kinase)
- PHC3 (polyhomeotic homolog 3)
- OSMR (oncostatin M receptor)
- BNIP3L (BCL2 interacting protein 3 like)
- NPC1 (NPC intracellular cholesterol transporter 1)
- SPRED2 (sprouty related EVH1 domain containing 2)
- PLAUR (plasminogen activator, urokinase receptor)
- PTPN14 (protein tyrosine phosphatase non-receptor type 14)
- EPRS1 (glutamyl-prolyl-tRNA synthetase 1)
- COPA (coat protein complex I subunit alpha)
- EIF4G1 (eukaryotic translation initiation factor 4 gamma 1)
- PJA2 (praja ring finger ubiquitin ligase 2)
- ZNF395 (zinc finger protein 395)
- CLTC (clathrin heavy chain)
- ANKRD36 (ankyrin repeat domain 36)
- CLIC1 (CLIC family member 1)
- HIF1A (hypoxia inducible factor 1 subunit alpha)
- RAB6A (RAB6A, member RAS oncogene family)
- TRIP12 (thyroid hormone receptor interactor 12)
- KMT2E (lysine methyltransferase 2E (inactive))
- GOLGB1 (golgin B1)
- OGA (O-GlcNAcase)
- CORO1C (coronin 1C)
- TMSB4X (thymosin beta 4 X-linked)
- RHBDF2 (rhomboid 5 homolog 2)
- SPTBN1 (spectrin beta, non-erythrocytic 1)
- ZNF292 (zinc finger protein 292)

Decreased expression (100):
- GAPDH (glyceraldehyde-3-phosphate dehydrogenase)
- HSPA5 (heat shock protein family A (Hsp70) member 5)
- ZC3HAV1 (zinc finger CCCH-type containing, antiviral 1)
- NALF1 (NALCN channel auxiliary factor 1)
- GRB10 (growth factor receptor bound protein 10)
- PDE4D (phosphodiesterase 4D)
- SLC7A11 (solute carrier family 7 member 11)
- SEMA5A (semaphorin 5A)
- FN1 (fibronectin 1)
- TMSB10 (thymosin beta 10)
- ZSWIM6 (zinc finger SWIM-type containing 6)
- FTL (ferritin light chain)
- SQSTM1 (sequestosome 1)
- SEMA3A (semaphorin 3A)
- KCNQ5 (potassium voltage-gated channel subfamily Q member 5)
- AUTS2 (activator of transcription and developmental regulator AUTS2)
- PTCHD4 (patched domain containing 4)
- RAB7A (RAB7A, member RAS oncogene family)
- HNRNPA2B1 (heterogeneous nuclear ribonucleoprotein A2/B1)
- RPS8 (ribosomal protein S8)
- RPLP1 (ribosomal protein lateral stalk subunit P1)
- RPL28 (ribosomal protein L28)
- KYNU (kynureninase)
- HLA-B (major histocompatibility complex, class I, B)
- POTEF (POTE ankyrin domain family member F)
- AGAP1 (ArfGAP with GTPase domain, ankyrin repeat and PH domain 1)
- NCOA7 (nuclear receptor coactivator 7)
- EGR1 (early growth response 1)
- TPT1 (tumor protein, translationally-controlled 1)
- PTPRG (protein tyrosine phosphatase receptor type G)
- IGFBP5 (insulin like growth factor binding protein 5)
- DST (dystonin)
- ZNF804A (zinc finger protein 804A)
- IFIT2 (interferon induced protein with tetratricopeptide repeats 2)
- HIBADH (3-hydroxyisobutyrate dehydrogenase)
- RPL34 (ribosomal protein L34)
- GLCCI1 (glucocorticoid induced 1)
- IARS1 (isoleucyl-tRNA synthetase 1)
- MDM2 (MDM2 proto-oncogene)
- TENM3 (teneurin transmembrane protein 3)
- INTS6 (integrator complex subunit 6)
- ACTG1 (actin gamma 1)
- KCTD16 (potassium channel tetramerization domain containing 16)
- VCL (vinculin)
- RPL27A (ribosomal protein L27a)
- RPS24 (ribosomal protein S24)
- ABL2 (ABL proto-oncogene 2, non-receptor tyrosine kinase)
- CDK14 (cyclin dependent kinase 14)
- TAS2R14 (taste 2 receptor member 14)
- RPL35A (ribosomal protein L35a)
- GNB1 (G protein subunit beta 1)
- AHR (aryl hydrocarbon receptor)
- CD55 (CD55 molecule (Cromer blood group))
- IER3 (immediate early response 3)
- TXNRD1 (thioredoxin reductase 1)
- RIGI (RNA sensor RIG-I)
- NLGN1 (neuroligin 1)
- SUMF1 (sulfatase modifying factor 1)
- CYP1B1 (cytochrome P450 family 1 subfamily B member 1)
- RPLP0 (ribosomal protein lateral stalk subunit P0)
- UBAP2 (ubiquitin associated protein 2)
- FBXL7 (F-box and leucine rich repeat protein 7)
- SOX5 (SRY-box transcription factor 5)
- BZW2 (basic leucine zipper and W2 domains 2)
- JUN (Jun proto-oncogene, AP-1 transcription factor subunit)
- MAML3 (mastermind like transcriptional coactivator 3)
- NAALADL2 (N-acetylated alpha-linked acidic dipeptidase like 2)
- RAB1A (RAB1A, member RAS oncogene family)
- RABGEF1 (RAB guanine nucleotide exchange factor 1)
- RPS19 (ribosomal protein S19)
- SYT1 (synaptotagmin 1)
- ADAMTS6 (ADAM metallopeptidase with thrombospondin type 1 motif 6)
- CDK13 (cyclin dependent kinase 13)
- PSD3 (pleckstrin and Sec7 domain containing 3)
- TENT5A (terminal nucleotidyltransferase 5A)
- HLCS (holocarboxylase synthetase)
- MAD1L1 (mitotic arrest deficient 1 like 1)
- LRRC23 (leucine rich repeat containing 23)
- TUBB (tubulin beta class I)
- RPL32 (ribosomal protein L32)
- TGFBI (transforming growth factor beta induced)
- GBE1 (1,4-alpha-glucan branching enzyme 1)
- ASTN2 (astrotactin 2)
- NIBAN1 (niban apoptosis regulator 1)
- GNAS (GNAS complex locus)
- ARHGAP24 (Rho GTPase activating protein 24)
- RAPGEF6 (Rap guanine nucleotide exchange factor 6)
- CUX1 (cut like homeobox 1)
- SH3KBP1 (SH3 domain containing kinase binding protein 1)
- DGKI (diacylglycerol kinase iota)
- DTNA (dystrobrevin alpha)
- PARD3 (par-3 family cell polarity regulator)
- CEP128 (centrosomal protein 128)
- LRBA (LPS responsive beige-like anchor protein)
- PTK2 (protein tyrosine kinase 2)
- RPS20 (ribosomal protein S20)
- LYPD6B (LY6/PLAUR domain containing 6B)
- PFKFB4 (6-phosphofructo-2-kinase/fructose-2,6-biphosphatase 4)
- PTPRM (protein tyrosine phosphatase receptor type M)
- TUBA1B (tubulin alpha 1b)
